Gene set: CRCGN014_HEPG2_3H:D23
Species: Homo sapiens
Database: Harmonizome dataset Carcinogenome Chemical Perturbation Carcinogenicity Signatures
Description: cyclohexylamine.hcl 40.2 um perturbation at 3 h in HEPG2 (Carcinogenome)
Set type: small molecule perturbation
Association: gene-small molecule perturbation associations by differential expression of gene following small molecule perturbation
Measurement: gene expression by L1000 assay

Increased expression (17):
NR1H2, MYLK, CIAO3, MLLT11, INPP4B, RELB, P4HTM, ADRB2, PPARG, CXCL2, HOXA10, CHMP6, SQOR, ABHD6, NOSIP, ZBTB18, DECR2

Decreased expression (16):
- ZNF586 (zinc finger protein 586)
- VAT1 (vesicle amine transport 1)
- LDHD (lactate dehydrogenase D)
- CASP7 (caspase 7)
- PPP2R3C (protein phosphatase 2 regulatory subunit B''gamma)
- MAP4K4 (mitogen-activated protein kinase kinase kinase kinase 4)
- TRIB3 (tribbles pseudokinase 3)
- CCNB2 (cyclin B2)
- YME1L1 (YME1 like 1 ATPase)
- GTPBP8 (GTP binding protein 8)
- TLR4 (toll like receptor 4)
- CSK (C-terminal Src kinase)
- TXNDC9 (thioredoxin domain containing 9)
- ZBTB24 (zinc finger and BTB domain containing 24)
- ITGAE (integrin subunit alpha E)
- SLC35F2 (solute carrier family 35 member F2)
